Organism: Homo sapiens
Source: Harmonizome dataset LINCS L1000 CMAP Signatures of Differentially Expressed Genes for Small Molecules
Set type: small molecule perturbation
Association: gene-small molecule associations by differential expression of gene following small molecule perturbation
Measurement: gene expression by L1000 assay

Increased expression (36):
ADGRG1, ASNS, ASS1, ATF3, AUTS2, CA1, CA12, CARS1, CD24, CD40, CELF2, CERS6, CHAC1, CHI3L1, CYP4B1, DDIT4, HLA-DQA1, HYOU1, KRT23, MXI1, MYC, NUPR1, PAWR, PDZK1IP1, PHGDH,
PKIG, RGCC, RGS1, SNCA, SYT1, TFAP2A, TRIB3, TSC22D3, TXNIP, WARS1, WSB1

Decreased expression (33):
ATF5 HSPH1 DNAJB1 GPRC5A TOR1A ARPP19 G0S2 LDHB HLA-DQB1 PCDH9 1060P11.3 CDC25A NFIB MAF DUSP4 NPY1R GFUS NR2F2 NRN1 AGR2 SLC75A1 GRWD1 MBOAT7 TCN1 RRS1
TSPAN8 CHL1 STOM PPIF CXCL12 ACTA2 LAMC2 MCOLN1

Gene list: BRD-K88677950_-666_MCF7_6.0_h_10.0_um
